Organism: Homo sapiens
Source: Harmonizome dataset Carcinogenome Chemical Perturbation Carcinogenicity Signatures
Set type: small molecule perturbation
Association: gene-small molecule perturbation associations by differential expression of gene following small molecule perturbation
Measurement: gene expression by L1000 assay

Increased expression (1000):
ANO10, NUDT9, RRAGA, PIK3R3, CBR1, KLHL9, TERT, CCDC85B, PAF1, MAMLD1, ADRB2, CHN1, E2F2, P4HA2, DHX29, EVL, CHAC1, MMP2, ZFP36, MAGEB3, CNPY3, BRDT, CSK, CDH20, SHB,
HLA-DMA, NANOS3, NNT, PHF24, PARP2, ELAVL2, RALGDS, DNAJB2, SYNGR3, DDX4, GHR, BCL7B, ANKS1B, MCUR1, NPHP1, CAPN1, SLC25A31, PRDM9, PTK2B, CYSLTR1, RNLS, WDR7, PRKAR1B, CASS4, CCDC144A,
PHKG2, UBQLN3, CNKSR2, SNX7, CRH, NSG2, MROH9, MYLK, TRPC3, GABRA1, UBQLN2, CYTH1, PLS1, ACOXL, ZNF234, FRS3, KCNV2, MBOAT7, NKX6-1, ZNF613, NFKBIE, NOX3, WNT3, TBPL1, GABRA3,
DMRT1, SCT, ARL4C, OR7C1, SCN9A, PRKX, DGKA, SOX30, PPARG, ADAMTS20, LCOR, TBC1D10C, CDPF1, PLA2R1, MBNL1, HPCAL4, GAN, CFAP43, ADAM2, RAD21L1, DLX6, SP4, TRPM1, PAX9, PRUNE1,
PGK2, TRIM49B, GPR25, TIGD6, GNGT1, PIWIL1, FBXO24, CYP2C19, PLA2G12A, PPARGC1B, SLCO5A1, ZNF157, SLC25A30, MMP13, SPATA31C1, PPEF2, SCN3B, GLRA3, TRHDE, HTR2A, MCF2L2, MLNR, ATXN3L, RBMXL2, TRPC5,
HCRT, HSPA1A, RFX3, RFPL1, ATP1B4, ANKRD7, ZFP69B, MAGEB4, ADAM21, BCL2, RSPH10B2, B3GALT2, SFTPB, AGBL3, TLL1, ATP2B3, STON1-GTF2A1L, TPD52L2, IMPG1, P2RX3, SOCS2, PDE6C, ANP32D, KRTAP9-9, ZNF749,
S100G, KIFBP, SPTBN2, PLPPR4, ZNF80, PBOV1, PSORS1C1, ADCY10, KALRN, POU3F4, BSN, KDM4D, NACA2, GSC2, RAVER2, PNLIPRP2, ROM1, MUC1, ZBTB7C, GCM2, MAP3K4, PAPOLB, HRH4, THAP9, BMPR1B,
HOXD12, NDUFAF5, IFNA5, ZNF780B, BUB1B-PAK6, TRPC6, PTGS2, OTUD7B, OR2B2, OR2W1, CHRM2, PCDHGA11, HID1, OR1A1, FOXL1, EDN1, CEBPZ, MORC1, KRT12, DNMT3A, CCDC121, IRGC, FAM13C, POU6F1, HHAT,
ULK1, LMO7, IFNA8, TSBP1, VHL, CDK6, RNF32, SLITRK2, TEX12, ZNF442, IFNA2, GPR45, IKZF3, IBSP, KLRC4, SNTG2, HROB, GABRR1, PEX11A, RTL10, HS3ST3B1, ZNF674, TLX2, GP6, CHRNA10,
SYN2, POU1F1, CTAGE1, ZNF556, EPCAM, TSSK1B, CFAP68, PITPNM3, VGLL3, ALOX15, ELOA2, ZNF391, SOCS4, KRT83, GCNT4, LGSN, SOX2, GRIN2B, KLHL21, SPO11, CDK5R2, LOC100996750, BTC, MTRF1L, HSPA1L,
TAS2R7, OPRM1, AIG1, GPC1, RANBP6, BMP8B, EMC10, GOLGA6B, NPBWR2, PHF14, MTMR7, TOX, LPAR4, ACTL7B, NPVF, MADCAM1, LPA, FBXO22, FABP2, UNC5C, OR1A2, SLC7A10, NPY2R, SPTLC3, TRAM2,
CDY1, CRYBA1, FBXL8, DDX43, COLEC10, TAF7L, SOX1, OR2J2, ARSJ, CABP1, RRH, CPAMD8, UGT2B10, ART4, LRAT, ZNF460, EPHA3, ZPBP, CYLC2, SRD5A3, IQCC, TBR1, PURG, FOXD3, POU4F3,
ZNF682, MYT1L, MAGIX, KCNA10, KIAA0319, ADRA1A, USH2A, TCHH, DGKE, RRS1, THY1, CARD14, TAF13, GPR85, MPPE1, LAMB4, CRISP2, CHRNB4, KRT37, KNL1, TLL2, PTP4A3, FAM135A, ZNF81, TNP2,
PPIAL4H, ATP2A3, ODF1, SYCP1, LMTK2, ST8SIA3, TAS2R16, MGAM2, FOS, SLC35F5, LSR, MSH4, PDE5A, VPS50, ADAM29, USP53, CXCL2, ACSBG2, TREH, LOC124907012, RGPD1, CETP, CARMIL1, PPP4R3B, ARL15,
MCF2, OR7A10, PDE6H, ATP6V1G2, HTR3B, STC2, LILRA4, PRMT8, ZNF225, RIMS1, VRTN, HTR2C, PTPRR, GAPDHS, LHCGR, CACNG3, KIF24, AGTR2, ZNF492, LINS1, PAQR5, LDHAL6B, SMUG1, SCN11A, GNRH1,
SPACA1, LRRTM4, UNC93A, AFG3L2, NMBR, PSG5, CCR3, TUT1, TCP11, TWIST1, PKD2L2, HLCS, AKAP4, TBP, ENTREP2, THNSL1, NABP1, PACSIN3, TRIM49D2, TAS2R4, GUCY2F, GRM7, OR2F2, PRDM5, CNTN5,
TRIM66, SLC5A12, GTPBP10, RGS7, WDR62, KSR1, UGT2A3, ARPC1A, USP19, LRRC1, SLC2A11, PRND, MYEF2, HAND2, LGALS13, CDC37L1, ANKRD34C, UGT2A1, NDST3, BCL2L11, CRYGB, PPP1R2C, ZNF646, TAS2R9, SLC12A5,
CPEB3, HOOK2, UTP3, QPCTL, DIAPH3, FAABTP, P4HTM, DNAJC28, PELP1, SRY, EPHA5, LOC105379278, STXBP6, GML, PLAAT2, AFF3, GJD2, MINAR1, SPATA1, ZNF37A, DYNC1I1, B3GALT1, CDK5R1, DUSP4, CSNK1G1,
TANC2, TKTL1, OCM2, SCN10A, ROS1, GRM5, CSP2, A4GALT, CILK1, EXOC6B, ATP1A3, ITPKA, KRTAP2-3, CCDC134, PMEL, ENTPD2, SLC30A4, CALCR, GNAT3, S100A5, SEMA3D, EPPIN, MFAP3L, SOX14, ZNF74,
FRMPD4, EYA2, MATN3, IFNA6, PCYT1B, NMU, GP5, NR2E3, ZBTB6, MAGEC3, SPICE1, PPP6R1, ATP8B3, SCN1A, BMP15, VN1R1, DNAH2, OR2J3, PCDH11X, NSUN7, C2CD2L, EGF, SYN1, ZNF780A, HS3ST3A1,
POU2F3, NME8, EGLN3, TMEM223, HSFX2, SPATA31A3, INSL6, TMEM156, PRKCE, MCOLN1, LRRC15, GDF2, CDKL2, DLX5, GARRE1, KCNV1, FKBP6, DAZL, GFOD1, ZNF585B, CAMKV, KCNK13, AKAP5, GCM1, TCF15,
MEN1, MYOG, PPP1R3A, CAVIN2, SLC5A4, NEUROG2, RPA3, HCRTR1, FAM149A, RND2, PRRG2, PTTG2, XYLB, AIPL1, CRYBA4, GRAPL, KMT2B, CELA2A, EMSY, GPR75, GNL1, FEZF2, GRM1, CABP5, KLHL12,
LY6H, DRD1, PDE11A, SCRT1, PF4V1, CLEC4M, KRTAP1-3, NHLH2, PIH1D1, PRKN, ADGRE3, KRTAP5-3, MPIG6B, SRC, SLC9A3, UCP3, LCT, KCNJ13, GABRA5, TMOD2, HOXB3, LOC124904942, WDR46, GAD2, MRPL18,
CCDC70, UNC13A, KIAA0408, ADAM18, AANAT, ZBTB33, OAZ3, ZNF165, SPAM1, SMR3A, ASCL2, XCR1, POM121, GPR135, SCRN3, KDM5C, CDH8, THEM6, MAGEB1, SLC3A2, TRAPPC14, OR5I1, GABRG3, KCNE4, SMPDL3B,
ABCD2, EPHA4, TLR3, GREM2, EDRF1, CHD6, ACRV1, ASB4, PLCH1, STMN3, TWSG1, GSG1, MYH4, APOL5, CNTNAP3B, UNC93B1, CORO7-PAM16, RPE65, RAPSN, KRT35, LRRC20, CFAP44, BRCA2, SEMA3G, CPLX2,
SYT1, TSPY2, SCN1B, OR3A2, TMEM151B, ZXDB, SEPTIN5, PRKAA2, SLC6A2, HOXA2, GRIK4, IL5RA, S1PR2, TCTA, GFM1, NPIPB5, CACNG2, TAS2R10, KLK15, TRPC7, POU6F2, ZNF385D, TMEM212, CRTAP, PRM2,
NEU2, LOC107985101, ZFY, MSI1, ZNF440, PACS1, GNAT2, FSHR, BORCS8, OR2H1, SLC25A21, IKZF2, CDH9, PDHA2, ZBTB35, SCAI, CYTH3, TACR3, NOD1, LOC124903372, PCDHB8, RBMY1J, B3GALT5, LIN7A, PRELID3A,
CRX, CRYGA, CD22, ZNF512B, PZP, TRPC4, GPATCH3, DUSP21, FXYD7, DGCR6L, IFNA16, SENP2, FPGT-TNNI3K, OR7E24, COX8A, CACNB4, GALR1, ARHGAP28, RNF17, ICA1, INSL5, SNCB, DPF1, TET3, FETUB,
VPS39, ADGB, AMELX, GRIK3, FRAS1, PEX5L, PNMA3, CD6, FOXE3, JPH3, IFT70A, LINC02210-CRHR1, TUBA8, FGF8, PCSK2, TBX6, SGSM2, PRH1-TAS2R14, GLRA1, MYH1, RPL39L, SELPLG, PMS2, NOL6, PATJ,
ZNF471, GPR32, OXCT2, PRKCH, HDAC7, ELAVL4, KCNJ15, SIM1, PTPRB, MAGEA4, GRIP2, HTR6, GALR2, TNFRSF11A, MAGEA9B, PTGS1, RAB17, CFAP46, TP53TG5, MRM1, SF3B2, TRDN, HNF4G, CCDC82, POFUT1,
PLA2G3, IFNW1, TAAR2, SHCBP1L, CCDC177, RANBP9, NTN3, TSPYL4, CD1B, CACNA2D3, EXD3, HIC1, OR10H2, USP29, CHD3, THPO, CCKAR, GNAO1, DIRAS2, PPP4R4, DTNB, OR1E1, LOC128125814, ZNF132, SGCD,
CD4, SIX6, MAGEC1, CEP152, RAB40A, PRKAR2B, TOP3A, SNAI1, GIPR, MAB21L4, CLDN14, ZNF3, CEMIP2, SLC24A1, H2BC11, NTN1, TAS2R8, BRINP3, BBS7, KCND2, GPR39, NALF1, SSTR1, MAP1LC3C, CYREN,
TCEANC2, NYX, FSCN2, SYT5, GPR52, CYCS, ADAMTS6, SYT2, ABCB9, ABCA12, SLC8A2, ZNF280B, CNGB1, H2AP, CLSTN3, RNF216, HUNK, DRD3, MEPE, CPA1, HCN4, INPP5K, BTNL8, NOSIP, ADRA1B,
ZNF549, PLCD1, ZNF550, NR5A2, CEMP1, SSX3, GHSR, AP4E1, CELA2B, RTN4, POM121C, GPR37L1, SYN3, FAM53B, FAAP24, GK2, PDYN, FAM149B1, STMN2, CDC14A, ID1, C5AR2, PRDM8, SETD1A, IL37,
NUDT13, NECTIN1, PAX4, JMJD7, NPY4R2, SLCO1B3, SMAD9, DGKI, RNF44, PLCB2, ACADS, GCNT2, DGKB, MYOD1, CD40LG, H1-5, MPHOSPH10, SH3GL2, KIAA1549L, AFAP1, GP1BA, PGAM2, OR11A1, DNASE1, KCNG2,
RYR1, CORT, MYH15, DDX25, IQSEC2, TBX4, ANAPC13, RFXAP, NKX2-8, DNASE2B, BCO1, UCP2, ERP29, ZBTB3, ADRA1D, HES2, PGR, CENPS-CORT, KCNQ3, PLLP, SSX1, TAS2R3, GSTM2, TACR1, IFNA1,
KCNA4, RNF208, DCAF4, CBARP, ARFRP1, PRSS12, SPATA6L, TAS2R13, GUCA1B, SLC38A4, CHRNB3, GJA8, RWDD2B, RORB, GPR176, SEMA3A, ABCB11, SIRT4, CLUL1, SOX18, FGF7, ZNF214, RASSF8, FOXN1, CCT8L2,
RASAL2, LHX6, GLI1, TBC1D30, KCNH1, BANP, ZNF407, DYRK1B, GNRHR, CFAP73, LPAR2, RPGRIP1L, H2AJ, RHBDL1, KCNB2, AKAP6, FOCAD, SHANK2, AUTS2, SNX13, FAM153A, PALMD, STOML1, ZIC4, FAM53C,
PHF3, GABRD, SDK2, SRP14, PCOLCE, CABYR, SGCA, RAPGEF4, KCNH6, SNAP91, SLC18A1, RIN1, CCIN, LSAMP, ANKRD55, GUCA1ANB-GUCA1A, RNPEPL1, KCNK7, ADAMTS7, TRIM45, ASIC3, CPT1A, TESK1, CHRND, IFNA21,
CHRNA3, CD7, CTAG2, XPO6, PTCRA, TEC, MYO3A, ARL17B, ANKMY1, SH2D4A, F2RL2, CMKLR2, DLGAP1, CATSPERG, KERA, RGSL1, SETD4, OR7A17, NEDD4L, RELB, PYGO1, DRD4, GABRA2, CACNA1C, RDH8

Decreased expression (286):
UBE3C, ACOT9, ANKRD10, DHRS7, CAB39, GTPBP8, RPIA, ZW10, CDC25B, FABP5, ITFG1, CRYZ, ZDHHC6, CDC20, PCNA, GOLT1B, HAT1, AKAP8, SUV39H1, LOC124907782, TIMM9, HSD17B11, MRPS2, HMG20B, NUP85,
STMN1, SLC5A6, KDM3A, ADI1, CCNB1, ST6GALNAC2, SLC7A5, NR2F6, TARBP1, ABL1, MTA1, THAP11, FBXL12, ARID5B, PUF60, CHMP4B, PMM2, HERPUD1, WDR11, G3BP1, TSEN2, LSM6, PDZD2, TOR1A, TM9SF3,
ALG5, GFPT1, BLMH, PRKCD, ZMIZ1, SYNE2, SH3GL1, CARS2, FUBP3, ICE1, FAH, HEATR1, PRCP, MTHFD1, RBM15B, HSD17B10, TRIP10, TLE1, MRPL58, YME1L1, MTFR1, HYOU1, NT5DC2, ASCC3, DYNLT3,
SLC75A1, LYPLA1, RFC2, SLIRP, EIF2S1, GALE, GPSM2, ABCF3, MRTO4, ILF2, FAIM, ACYP1, ERH, TRAPPC3, RPS6KA1, DDX1, LAS1L, HAAO, MRPS31, C5, TSTD1, MCM3, PTBP1, CPNE3, BBX,
FNDC3B, TTC4, GMFB, XPO7, MAGT1, VASP, PDSS1, DCTN6, FNTA, SACM1L, MSH2, PRPSAP1, SUMO4, KIF14, TNPO1, PKIG, IMPA1, ATP6V1D, CSF2, COG2, MAK16, TRIOBP, CGRRF1, PSMA3, GCSH,
GATC, POLA1, AURKA, TCTN1, SCRIB, SLC35A1, JUN, ELOVL1, HACL2, PCBP4, MMP7, EXOSC8, NACC2, FAT1, MCM6, DCP1A, LYPLA1-TCEA1, ACTR10, NRIP1, CMPK1, EXOSC10, GNA11, CDK8, ZMAT5, CKS1B,
PLIN3, NSMCE4A, VRK2, PSEN1, ERCC1, PSME2, ETV5, PEX2, CETN3, PSMB3, DUSP14, ITGB3BP, C1GALT1C1, ZNF410, POLE2, LBR, AKR7A2, PSMC6, CTNNAL1, SPRY2, AP5M1, GET3, CUL4A, TBX2, CCL20,
CIAO2B, TOMM70, CPSF4, MRPS7, RAP2A, PSMF1, UTP18, CDK1, BUB3, EMP3, RECQL, TFE3, TMEM50A, KRT6B, LUC7L2, USP1, GNG12, SHC2, GMPPB, MYC, GINS2, LPGAT1, ATF5, SLC12A2, NDUFS7,
CNDP2, STXBP3, ADAM9, ZZZ3, CARHSP1, APIP, PPP1R8, ATG14, ZKSCAN1, SNW1, CLCC1, PRDX4, IFRD2, GTF2A2, COPG1, PSMA5, CCND2, CASP3, MCTS1, SERPINB1, MRPL39, NINJ1, BARD1, RIOX1, TBC1D31,
BAG3, DRAP1, ATAD2, ALOX5AP, SHFL, DUSP3, NIP7, TASOR, TBCB, TTC27, ZMPSTE24, SAP30BP, TMEM176B, USP9X, ZHX2, ZBED2, MRPL4, NOL11, UFM1, NT5C2, ZNF706, IQGAP1, SERPING1, ARB2A, PMF1-BGLAP,
TMEM53, PRRC1, NT5C, LXN, CRK, DCAF10, TOR1B, PCNP, CDKN1B, SLC2A6, TRIM13, SPOUT1, CHEK1, CYB5B, VTA1, DERL1, ZFR, SFXN1, PIGH, MANF, KIAA0319L, NOC3L, DHX9, ZNF16, TENT4A,
PDS5A, TSPAN8, HARS1, DYNC1I2, ALDH9A1, CCT3, ADGRG2, VPS35, PTPN6, ZFYVE16, WDR13

Gene set: CRCGN010_HEPG2_24H:K02
1,2-dichlorobenzene 20.2 um perturbation at 24 h in HEPG2 (Carcinogenome)
